CPC006 LOVO 6H-BRD-K02113016-44.4
Homo sapiens, Enrichr library LINCS L1000 Chem Pert

Set type: genes differentially expressed after treatment with a drug or compound
Resource: https://clue.io/

Up-regulated or higher (67):
- DNAI2 (dynein axonemal intermediate chain 2)
- FBXL12 (F-box and leucine rich repeat protein 12)
- ITSN1 (intersectin 1)
- ULK2 (unc-51 like autophagy activating kinase 2)
- FAIM (Fas apoptotic inhibitory molecule)
- LARP1 (La ribonucleoprotein 1, translational regulator)
- IFNA2 (interferon alpha 2)
- CCDC59 (coiled-coil domain containing 59)
- LSM14A (LSM14A mRNA processing body assembly factor)
- ABHD2 (abhydrolase domain containing 2, acylglycerol lipase)
- CLOCK (clock circadian regulator)
- AKT3 (AKT serine/threonine kinase 3)
- ICMT (isoprenylcysteine carboxyl methyltransferase)
- ADH5 (alcohol dehydrogenase 5 (class III), chi polypeptide)
- ARID3B (AT-rich interaction domain 3B)
- CAPZA2 (capping actin protein of muscle Z-line subunit alpha 2)
- ATXN10 (ataxin 10)
- PCM1 (pericentriolar material 1)
- PLEKHH3 (pleckstrin homology, MyTH4 and FERM domain containing H3)
- CHIC2 (cysteine rich hydrophobic domain 2)
- IL13RA1 (interleukin 13 receptor subunit alpha 1)
- ARHGDIA (Rho GDP dissociation inhibitor alpha)
- CASKIN2 (CASK interacting protein 2)
- C11orf71 (chromosome 11 open reading frame 71)
- CDKN2D (cyclin dependent kinase inhibitor 2D)
- GJB5 (gap junction protein beta 5)
- KIR3DL1 (killer cell immunoglobulin like receptor, three Ig domains and long cytoplasmic tail 1)
- CGRRF1 (cell growth regulator with ring finger domain 1)
- PRCP (prolylcarboxypeptidase)
- CCR9 (C-C motif chemokine receptor 9)
- CLBA1 (clathrin binding box of aftiphilin containing 1)
- ILK (integrin linked kinase)
- FRMPD1 (FERM and PDZ domain containing 1)
- ABCC3 (ATP binding cassette subfamily C member 3)
- B3GALT1 (beta-1,3-galactosyltransferase 1)
- ZWILCH (zwilch kinetochore protein)
- EHD1 (EH domain containing 1)
- OGFRL1 (opioid growth factor receptor like 1)
- ANK1 (ankyrin 1)
- BNC2 (basonuclin zinc finger protein 2)
- CALM1 (calmodulin 1)
- ELOC (elongin C)
- CDYL (chromodomain Y like)
- CCZ1 (CCZ1 vacuolar protein trafficking and biogenesis associated)
- SLCO5A1 (solute carrier organic anion transporter family member 5A1)
- PRKX (protein kinase cAMP-dependent X-linked catalytic subunit)
- BLOC1S1 (biogenesis of lysosomal organelles complex 1 subunit 1)
- AASS (aminoadipate-semialdehyde synthase)
- ADAMTS8 (ADAM metallopeptidase with thrombospondin type 1 motif 8)
- BEND5 (BEN domain containing 5)
- CDT1 (chromatin licensing and DNA replication factor 1)
- ANGEL2 (angel homolog 2)
- CD81 (CD81 molecule)
- EP300 (EP300 lysine acetyltransferase)
- PNOC (prepronociceptin)
- FPGS (folylpolyglutamate synthase)
- APBB2 (amyloid beta precursor protein binding family B member 2)
- NRSN2 (neurensin 2)
- ESR1 (estrogen receptor 1)
- CLN3 (CLN3 lysosomal/endosomal transmembrane protein, battenin)
- CCDC25 (coiled-coil domain containing 25)
- COPZ2 (coat protein complex I subunit zeta 2)
- AURKA (aurora kinase A)
- BLNK (B cell linker)
- AOX1 (aldehyde oxidase 1)
- PPP1R26 (protein phosphatase 1 regulatory subunit 26)
- CCND2 (cyclin D2)

Down-regulated or lower (70):
ZNF83 PCLAF CAPN1 HUNK ASS1 AGK LRRC15 CPOX AFM HUS1 EID1 CAPG GLUL CACNB2 CSGALNACT2 RAB11FIP2 STX4 CCDC22 ATP2A3 URI1 ZNF862 ELAVL1 EHBP1 CAST ATP2B1
CDCA4 FXYD5 KIF18B CYB5B KCNJ16 PRB1 CBFA2T2 LDAH ENDOU RECK CD44 CPM PWP1 CFAP68 BZW1 TBP ITGA4 CPNE6 TXNL4B BCAT2 ZNF821 ZYX INTS9 BAHCC1 RASGRP2
CXCL13 NFE2L2 HMGCS1 ACSL5 IFI44L APBB2 ASMTL-AS1 AKR1C1 CLCNKB CLTB CUL4B CCPG1 ZNF148 CAPN9 CAV1 OR10J1 C2CD2 ATXN1 NCR1 ETS2
